Cloxacillin-1200 mg/kg in Water-Rat-Kidney-1d
Rattus norvegicus, Enrichr library DrugMatrix

Set type: genes differentially expressed in rat or human cells and tissues after a compound
Resource: https://ntp.niehs.nih.gov/drugmatrix/

Up-regulated or higher (256):
Aadat, Abcc4, Abi3bp, Actl6a, Acyp1, Adcy3, Anp32a, Arhgap39, Arid2, Arl1, Arl6, Aspg, Atp5mf, Atp5pb, Atp5po, Atp6ap2, Babam2, Banf1, Bckdhb, Btf3, Bzw1, C17h6orf62-ps1, C1h9orf85, C5h1orf210, Calml4,
Camta2, Cdhr5, Cdk1, Cdk19, Cela1, Chchd3, Chd7, Chdh, Chordc1, Clk4, Cndp1, Commd6, Copa, Cox14, Cox7b, Cp, Cpeb4, Cpne3, Csad, Cstb, Ctsl, Cyb5a, Cyp7b1, Dab2ip, Dao,
Dcn, Defb1, Dgkg, Dnajb9, Dnajc15, Dnajc3, Dusp11, Echdc2, Eef1b2, Egf, Eif2s1, Eif2s2, Eif3h, Eif4a1, Eif5b-ps1, Emc3, Enpep, Epcam, Ephx1, Ewsr1, Fam111a, Farp2, Fat1, Fbxw5, Fgf9,
Fhl1, Fkbp5, Fmc1, Fth1, Furin, Fxyd2, G0s2, Gadd45a, Galnt11, Gar1, Gclc, Gclm, Gda, Git1, Glod5, Gnpnat1, Gramd1b, Gstm1, Gsta3, Gstt3, Hadhb, Hdip1, Higd1b, Hmga2, Hmgb1, Hnrnpm,
Hspa2, Hspa4, Hspa5, Hspbap1, Hspe1, Hypk, Id2, Id3, Igfbp3, Il33, Irak2, Ivns1abp, Jade1, Kctd9, Kdelr1, Kiaa1191, Klf9, Krcc1, Lmbrd1, LOC685548, Lrpap1, Manf, Mast4, Mbd6, Me1,
Mgat4b, Mgp, Mrpl17, Mrpl50, Mrpl53, Mtdh, Nat8f3, Ncbp1, Ndfip1, Ndufa3, Ndufa5, Ndufb11, Ndufb5, Ndufb7, Cbfb, Nid2, Nsa2, Nsf, Nsmce2, Odc1, Olfml1, Oxr1, Pam16, Park7, Pck1,
Pdia3, Pdlim5, Phpt1, Popdc2, Ppcs, Ppfia4, Ppp1r14a, Prelid1, Psma4, Psma5, Psma6, Psmb3, Psme4, Pth2r, Rab11a, Rai14, Ran, Ranbp9, Rasl10a, Rbis, Rbm10, Rela, Resf1, RGD1565889, Rhoa,
Rhoc, Rpl10a, Rpl12, Rpl23, Rpl32, Rpl39, Rps15, Rps17, Rps19, Rps20, Rps6, Rps8, Sc5d, Sec11a, Sec23b, Selenoh, Selenow, Sephs2, Sert1, Slc25a4, Slc35e3, Slc38a2, Slc4a4, Slc7a7, Slc9a3,
Slpi, Sltm, Smad4, Smad5, Snx2, Snx5, Spag9, Sparc, Spop, Spp1, Spp2, Sptbn1, Srrm2, Stk38, Stmn1, Stt3b, Swi5, Tarbp2, Tceal9, Tff3, Tgm2, Tgoln2, Timcc, Timm10, Timm8a1,
Tm9sf2, Tmed7, Tmem14c, Tmem150a, Tmem252, Tmlhe, Tmt1a, Tns1, Trappc5, Trappc6a, Trip10, Trpc4ap, Trpm7, Tsn, Tst, Txnip, Ube2b, UGT1A6, Unc93b1, Ung, Uqcrh, Vdac3, Washc3, Wdfy1, Ybx1,
Yrdc, Ythdf3, Zc3h15-ps3, Zfand6, Zfp36l2

Down-regulated or lower (344):
Abhd14b, Abhd17c, Abt1, Acadl, Acd, Acly, Acsl4, Acsm2, Acta2, Acy1, Adora3, Adprs, Auh, Agrn, Ak3, Akr1a1, Akr1b1, Akr7a3, Anapc5, Anpep, Ap2m1, Apcs, Apoo, Arhgef18, Arl2bp,
Asic3, Atp1b1, Atp1b3, Atp5f1a, Atp5f1d, Atp5mc1, Atp5mc2, Atp6v1c2, Atrnl1, Azi2, Bckdk, Bkgd, Bnip3l, Bpnt1, Bri3, Brox, Bsg, Btbd1, C1qbp, C20h6orf136, Calb1, Calm2, Calm3, Capg, Carhsp1,
Cavin3, Cd63, Cd74, Cdc50a, Cdo1, Cept1, Cfl1, Chmp5, Cib1, Cisd1, Cisd3, Clcnka, Clk2, Clns1a, Cltc, Cltrn, Coa5, Commd8, Copb2, Cope, Cops4, Cops6, Copz1, Cotl1, Cox19,
Cox5a, Cpq, Crtap, Cryab, Crym, Cryz, Cth, Ctsd, Ctsf, Cul3, Cxcl12, Cxxc5, Cycs, Cyp2c11, Dcxr, Ddc, Diaph1, Dio1, Dmgdh, Dnlz, Dnpep, Dpp7, Dync1i2, Dynll2, Echs1,
Eci3, Egln1, Ei24, Eif3g, Eif5, Emc10, Ermp1, Erp29, Ethe1, Exosc5, Ezr, Faap24, Fbp1, Fh, Flna, Fmo1, Fmo3, Fn3k, Fundc1, Fuom, Gamt, Gars1, Gatm, Gbe1, Gc,
Glb1, Glyatl2, Gnb1, Gpha2, Gpx3, Grhpr, Gspt1, Gstp1, Gucy1b2, Guk1, Hadh, Hao2, Herpud1, Hibadh, HIST1H4B, Hk1, Hmgn1, Hoga1, Hsd11b2, Hspa8, Iah1, Ibsp, Idh3g, Igfbp5, Immt,
Inhbe, Inmt, Inpp5j, Isoc2b, Isyna1, Ivd, Kcna2, Kctd6, Khk, Kifap3, Kifc1, Klc1, Kmo, Lage3, Lamp1, Laptm4b, Ldha, Ldhal1, Lhpp, Lias, LOC103690178, LOC302085, LOC690109, Lrp2, Lzts2,
Maged2, Man2c1, Marchf6, Mavs, Mbd3, Mfn1, Micos10, Mpc1, Mpnd, Mrpl10, Mrpl15, Mrpl16, Mrps12, Mrps16, Mrps33, Mrps35, Mrps5, Mrps7, Mrps9, Nap1l4, Ndufb8, Ndufs7, Nek9, Nipsnap1, Nlgn2,
Nlrp6, Nme2, Nptxr, Nr2f6, Nrep, Oplah, Osbpl9, Osgin1, P4hb, Pacc1, Pah, Pcca, Pccb, Pecr, Perp, Pgam1, Pgk1, Pgm2, Pip4k2c, Pitpnb, Pklr, Plbd2, Plcg1, Pmpca, Pnrc1,
Pc, Pole4, Ppp1ca, Ppp1cc, Ppp1r1a, Ppp2cb, Ppp2r1b, Prdx1, Prdx2, Prkra, Prlr, Proc, Prodh2, Prph, Prss8, Prxl2b, Psat1, Psmb7, Psme1, Ptpa, Ptpn11, Ptpn18, Pts, Pttg1ip, Pyroxd2,
Rab29, Rack1, Raly, Rarres2, Rbp1, Rere, Retsat, RGD1561181, RGD1564906, Rhot1, Rin2, Rnasek, Rnf10, Rnf181, Rnf5, Rnpep, Rpl29, Rpl6, Rps11, Rpsa, RT1-Da, S100a16, S100a4, Sccpdh, Scoc,
Sdcbp, Sdhb, Selenof, Selenop, Sema6a, Serf2, Sft2d2, Skap2, Slc19a1, Slc22a12, Slc22a18, Slc25a3, Slc25a36, Slc2a5, Slc31a2, Slc35b3, Slc3a1, Slc6a18, Slco1a1, Smarce1, Smpd1, Snrpb, Snw1, Snx3, Sod1,
Sod2, Sostdc1, Ssr2, Stard10, Sub1, Suclg1, Dst, Tacr1, Tagln2, Taldo1, Tfrc, Thap3, Timm13, Timm17b, Tle2, Tmem176a, Tmem205, Tmem50a, Tpm2, Tpt1, Trappc1, Trir, Tsc22d1, Tsen34, Tspan12,
Tspan3, Ttc1, Tuba1b, Tubb4b, Txndc15, Uap1l1, Uba2, Ubl3, Upb1, Uqcc2, Uqcrc2, Urod, Use1, Vegfa, Vps25, Wbp2, Wdr83os, Yipf5, Ypel3
